SA-1457188
Homo sapiens, Enrichr library LINCS L1000 Chem Pert Consensus Sigs

Set type: genes differentially expressed after treatment with a drug or compound
Resource: https://maayanlab.cloud/sigcom-lincs/#/Download

Up-regulated or higher (248):
CA2, CRH, MAP7, TMEM176A, RIDA, ASCL1, DPYSL3, MREG, MERTK, SRC, LYZ, ABCD3, DLX2, MCM10, ERLIN1, ITGBL1, MET, CASP3, CEACAM6, TLR4, APH1A, SYNPO, CEACAM5, ST3GAL6, ABCA1,
SMAD1, SULT1B1, PSMD7, TIMP3, TAF9, LTF, CIAO3, HOXA5, CPA3, BGN, SPINK2, DMXL2, ARHGEF12, SLC26A2, TMEM176B, CHI3L1, NFATC3, DKK3, PLIN2, CORO1A, METAP2, CST7, THBS1, CYB561, CCDC6,
UGDH, ACTN1, ANPEP, HSPG2, SLCO4A1, GNA13, IL1B, ATAD2, MCM3, MNDA, SLC15A2, ABHD2, PELI1, ZEB1, FBXW7, ANGPT2, RPIA, GNPAT, GASK1B, SLC14A1, HEBP2, IRX5, ATP5F1C, SCYL2, PABPC4,
VNN1, ADGRA3, CTSG, HBB, EDEM3, JAG1, CRK, FGFR3, ARG1, SOX11, HNRNPAB, CD36, ZFP36L2, DHX40, EAF2, HIP1, CYP27A1, TCF4, NOP16, SPON1, AZU1, EPHA3, AUTS2, RGCC, BHMT,
DDAH1, PCOLCE, BEX1, RASGRP3, B4GALT5, CP, POSTN, MRPS2, NR2F1, SPRY2, RAB13, DCAF10, FABP5, HP1BP3, INAVA, NELL1, CEACAM1, MYB, SLC2A5, MSMB, KCNJ8, ADCY2, BCAT2, ASB13, PGD,
ORM1, A2M, JAM3, PLEK, TOP2A, EXOC5, NME4, UPK1B, SELENOP, CETN2, MMP19, GLO1, GSTA1, CEACAM8, MMP9, FOXC1, ELAVL1, TBC1D8, SCD, ESM1, CTSZ, CDH11, S100A9, EIF1AY, SNX7,
MARCKS, LOXL1, EML4, CHN1, DLST, PRTN3, SULF1, EIF4G1, IGFBP4, DEFA4, ATP8B4, TCN1, DNAJA3, SPARC, COLEC11, FKBP5, ADARB1, MPO, IL13RA2, SFTPA2, IL1R2, CYFIP1, GPI, RRP1B, TSPYL5,
ACSL1, GART, ALDH1A1, CHST15, TMEM14A, CYP3A5, ROBO1, ITGB1BP1, UNG, PRKCA, GUCY1A1, CSTA, SCAMP1, GNE, ENPP2, KHDRBS3, ELANE, HMGCS2, TARP, YME1L1, MCOLN1, AKR1C3, RPS4Y1, NOP56, C3AR1,
IGFBP2, TCEA2, SORL1, GTF2I, POLE2, ISOC1, NPTX2, FLT1, GINS2, SRP72, PBX3, TLE4, PCYOX1L, VCAM1, PLXNA1, RGS5, FPR1, COL3A1, ZBTB18, ACAT2, ZNF395, CYTL1, MAGED1, ZNF512B, EIF3A,
IQCE, TSPAN8, MCM6, SLC27A2, WASHC4, MGP, CANT1, DACH1, NEBL, SAP30, SLC35D1, GGH, NQO2, S100A8, TUBB4B, SLC37A4, RRS1, SEC14L1, SCARB2, PNMA2, C5AR1, EPS8, CBX1

Down-regulated or lower (247):
TGIF1, GDF3, BTN3A3, IRF8, IFI27, TTN, VAMP2, TUBA4A, KRAS, DHRS2, VLDLR, CASP4, PHLDA2, ATF1, AMIGO2, IFIT3, CD37, ABCA8, SGPP1, KLHL41, SLC11A2, ENO2, CLGN, MMP7, LSR,
PDGFRL, IL10RA, COL14A1, CCL8, BTG2, ISG20, IGF2BP3, MAPK1IP1L, SST, NR4A1, GALNT12, ADCY7, ITPRID2, TGFBR3, KRT17, IGFBP6, KCTD5, CD320, APOD, CALB1, TNNC1, MT1F, REEP1, AMOTL2, TCTA,
CST6, DSG2, KRT7, PDLIM4, MSN, CACNA1A, NT5E, SLC19A2, FADD, TNNI2, MUC16, GFPT2, PCK1, OGDH, PIR, HSPA6, ITPR3, COQ10B, TFAP2C, TSPAN13, CCN1, MAGEA1, EGR2, OSR2, NVL,
CPM, HDAC9, ADH1B, GPRC5A, ARMCX3, FGF9, CFB, GNLY, TNNT1, REEP5, DUSP5, SCG5, TXNIP, MX1, KLRK1, IRS1, F3, AP1M2, LDB3, PDE2A, TPM4, ABCC5, PCSK1, CAPG, BST2,
BAG2, DDX10, FOSB, NRIP1, CAV1, STC1, MT1X, OLFM4, IFITM1, LY75, VAMP1, SOX13, SSPN, SFRP4, COL4A5, PPL, SFRP1, TBXA2R, PFKM, CDCP1, MT1G, HERC6, ARMCX5, MYH2, CYCS,
P4HTM, TCIM, PLAAT4, CKM, IFI44, SLC30A1, HDGFL3, AQP3, MT1HL1, PPFIA1, COL4A6, PLK2, ATF3, PPP1R2, PLAU, CD7, MATN2, SPON2, TGFA, HLA-DMA, ADAMTS1, SMC1A, CDC20, TMSB15A, SIK1,
ELF4, BACE2, CA3, PDE8B, MICAL1, DES, RTN1, NSG1, ZFAND6, CD40, MT2A, HERPUD1, WFDC2, CSGALNACT1, CSRP1, CDKN2A, TNNC2, ZNF331, ATMIN, TMEM255A, DIRAS3, C3, NELL2, ABCG2, PTPRE,
IFI35, ISG15, NANOG, CXADR, ADGRG2, MMP11, MLPH, TGFBI, PLA2G4A, CAPN3, POLR2K, GPNMB, MT1M, GSDME, LAPTM4B, ECM1, GYG2, GREM1, MB, MCAM, IL6, STXBP2, NLRP2, PACSIN3, OPHN1,
CTH, KYNU, BCHE, UBE2E1, AIM2, RNF167, ACP5, NMU, GPM6B, CRYAB, RAB17, PRSS21, CDKN1C, JUP, CCL5, ACTA1, MYL2, FGL2, FXYD5, PTCH1, EPCAM, FZD6, LDLRAP1, MOCOS, PRDX2,
DPEP3, EP300, MAGEA3, TUFT1, FOLR1, SLN, MT1H, RGS16, RAB6A, CAMK2N1, QPCT, MAGEA6, CASP1, HMGXB4, NR3C1, GDF15, PCSK5, EFEMP1, HHEX, CASP10, MT1E, MYL1
